Gene set: xylazine-4147
Species: Homo sapiens
Database: Harmonizome dataset CMAP Signatures of Differentially Expressed Genes for Small Molecules
Set type: small molecule perturbation
Association: gene-small molecule associations by differential expression of gene following small molecule perturbation
Measurement: gene expression by microarray

Increased expression (98):
AAGAB, ADGRF5, AKAP7, ALDOB, APBA1, ARG1, ARL2BP, ASMT, ATP10B, CACNB1, CCN3, CD209, CD5, CFLAR, CHRNA10, COL13A1, COX10, CST8, CYP2A6, DAPK1, DNAH7, DYNC1I1, ERC1, FAIM2, FGFR2,
FLJ11292, FST, GEMIN7, GGT1, GLB1L, HAL, HFE, HLA-DQA1, HOXB5, HOXB6, HOXC4, IFIT1, IL1RN, IL2RB, INSL4, JAM3, KIF21B, KIR2DL3, KRT2, KRT38, LAMB4, LMO3, LOC100131510, LOXL2, LYL1,
MAS1, MCTP1, MINK1, MMP11, MRTFA, MTCL2, MUC8, MYOZ3, NDUFA2, NFKB2, NFKBIL1, NNAT, NPAS3, NPHS1, NRL, OGA, OR10H3, OR2C1, PAX8, PCDHGA10, PDE2A, PIK3CD, PRDM14, PRUNE2, PSG3,
PSG6, RANBP3, RIMS1, RORA, SAMD4B, SERPINB8, SLC10A1, SLC39A9, SOX2, SPEG, SPON1, STS, SWAP70, TAGLN3, TBL1Y, TLR1, TP53I11, TRBC1, TRPA1, TTTY15, YES1, YWHAH-AS1, ZC2HC1C

Decreased expression (99):
- DBF4B (DBF4B-CDC7 kinase regulatory subunit)
- PLCB3 (phospholipase C beta 3)
- ZNF551 (zinc finger protein 551)
- CCNE1 (cyclin E1)
- KCNK12 (potassium two pore domain channel subfamily K member 12)
- FLJ22184
- KCTD7 (potassium channel tetramerization domain containing 7)
- CIC (capicua transcriptional repressor)
- ANKH (ANKH inorganic pyrophosphate transport regulator)
- TGFB1I1 (transforming growth factor beta 1 induced transcript 1)
- LONRF3 (LON peptidase N-terminal domain and ring finger 3)
- ZFHX4 (zinc finger homeobox 4)
- TRPC5 (transient receptor potential cation channel subfamily C member 5)
- SCAMP4 (secretory carrier membrane protein 4)
- H1-3 (H1.3 linker histone, cluster member)
- ZNF324 (zinc finger protein 324)
- KDM8 (lysine demethylase 8 (putative))
- CALML5 (calmodulin like 5)
- CPB2 (carboxypeptidase B2)
- AUP1 (AUP1 lipid droplet regulating VLDL assembly factor)
- PUS7L (pseudouridine synthase 7 like)
- TRAIP (TRAF interacting protein)
- MEFV (MEFV innate immunity regulator, pyrin)
- CD83 (CD83 molecule)
- VN1R1 (vomeronasal 1 receptor 1)
- CHKB (choline kinase beta)
- IL22 (interleukin 22)
- SLC52A1 (solute carrier family 52 member 1)
- FKBP10 (FKBP prolyl isomerase 10)
- TCP10L3 (t-complex 10 like 3 (pseudogene))
- HNRNPA3P1 (heterogeneous nuclear ribonucleoprotein A3 pseudogene 1)
- POMT2 (protein O-mannosyltransferase 2)
- HDAC4 (histone deacetylase 4)
- MDM4 (MDM4 regulator of p53)
- TGFBR1 (transforming growth factor beta receptor 1)
- NUP62CL (nucleoporin 62 C-terminal like)
- RFPL1S (RFPL1 antisense RNA 1)
- HROB (homologous recombination factor with OB-fold)
- CAPN15 (calpain 15)
- FAM76A (family with sequence similarity 76 member A)
- PPP1R9A (protein phosphatase 1 regulatory subunit 9A)
- RND1 (Rho family GTPase 1)
- RNASEL (ribonuclease L)
- LHX1 (LIM homeobox 1)
- AP1S1 (adaptor related protein complex 1 subunit sigma 1)
- LINC03124 (long independently transcribed non-coding RNA 3124)
- RNF208 (ring finger protein 208)
- SLC27A6 (solute carrier family 27 member 6)
- FBXO31 (F-box protein 31)
- FOXD1 (forkhead box D1)
- CORO7 (coronin 7)
- TRMT2A (tRNA methyltransferase 2A)
- RPL13P5 (ribosomal protein L13 pseudogene 5)
- PYCR3 (pyrroline-5-carboxylate reductase 3)
- CDHR2 (cadherin related family member 2)
- NT5DC3 (5'-nucleotidase domain containing 3)
- PACS1 (phosphofurin acidic cluster sorting protein 1)
- TOR4A (torsin family 4 member A)
- JUNB (JunB proto-oncogene, AP-1 transcription factor subunit)
- HLCS (holocarboxylase synthetase)
- USB1 (U6 snRNA biogenesis phosphodiesterase 1)
- RAB5B (RAB5B, member RAS oncogene family)
- ZNF862 (zinc finger protein 862)
- ZW10 (zw10 kinetochore protein)
- IGFBP3 (insulin like growth factor binding protein 3)
- ASPSCR1 (ASPSCR1 tether for SLC2A4, UBX domain containing)
- MUC3A (mucin 3A, cell surface associated)
- FBXO2 (F-box protein 2)
- RAB3A (RAB3A, member RAS oncogene family)
- MST1 (macrophage stimulating 1)
- TLR2 (toll like receptor 2)
- MOB3B (MOB kinase activator 3B)
- ZBTB44 (zinc finger and BTB domain containing 44)
- PLCD1 (phospholipase C delta 1)
- CD8A (CD8 subunit alpha)
- ACTG2 (actin gamma 2, smooth muscle)
- MED31 (mediator complex subunit 31)
- MMP15 (matrix metallopeptidase 15)
- AMPD3 (adenosine monophosphate deaminase 3)
- SP1 (Sp1 transcription factor)
- TET3 (tet methylcytosine dioxygenase 3)
- RAD54L2 (RAD54 like 2)
- DNAJB14 (DnaJ heat shock protein family (Hsp40) member B14)
- RPS14P3 (ribosomal protein S14 pseudogene 3)
- ZNF37BP (zinc finger protein 37B, pseudogene)
- DYRK3 (dual specificity tyrosine phosphorylation regulated kinase 3)
- UCHL1 (ubiquitin C-terminal hydrolase L1)
- IFI6 (interferon alpha inducible protein 6)
- MAP3K1 (mitogen-activated protein kinase kinase kinase 1)
- SH3BGR (SH3 domain binding glutamate rich protein)
- VASH2 (vasohibin 2)
- UNC93B1 (unc-93B1 regulator of TLR signaling)
- SNX15 (sorting nexin 15)
- APLP1 (amyloid beta precursor like protein 1)
- ARHGDIB (Rho GDP dissociation inhibitor beta)
- ASNSD1 (asparagine synthetase domain containing 1)
- CLDN1 (claudin 1)
- TRMU (tRNA mitochondrial 2-thiouridylase)
- PRODH (proline dehydrogenase 1)
